# ECHDC1

Organism: Homo sapiens
Source: CM4AI KOLF21J CRISPRi Gene Perturbation Atlas, Harmonizome

Up-regulated genes (220):
ABCC2, ABHD15, ACOD1, ACOT12, ADAM18, ADAM29, ADAM8, AKR1B10, AKR1B15, AKR1C4, ANKRD53, ANKRD66, APOB, ARHGEF16, ARL9, ARSF, ATP6V1E2, BBS7, BPI, BPIFB4, BPIFC, BRINP3, BSND, BTNL2, C22orf31,
CACNA1S, CCDC138, CCL27, CCN5, CCR8, CD14, CDC14A, CFAP97D1, CFI, CLEC12A, CLEC7A, CMPK2, COL12A1, COL4A3, COL5A2, CORO1C, COX4I2, CPN1, CSDC2, CSTA, CYP4F22, DERPC, DLL3, DMRTC1B, DPPA3,
DPYSL4, EIF3L, EPB42, EPPIN, ERCC5, EZHIP, FABP5, FAM187B, FAM228A, FAM25A, FIBCD1, FNDC7, FOXP3, GALNT5, GALR1, GATB, GH1, GIMAP4, GIP, GJD2, GLRA3, GMFG, GNA15, GNG13, GNLY,
GPR148, GREP1, GSC, GSDMA, GYPA, H4C12, HAPSTR2, HBG2, HDC, HECTD2, HIVEP2, HSF4, HTR1B, HTR4, HTRA4, IL21R, IL3, IL33, IL5, IL5RA, ISL1, ITK, KCNV1, KLLN, LDAF1,
LGALS2, LIMS3, LOC102724877, LRG1, LRRC25, LY6S, MAB21L3, MBD3L1, MEIKIN, METTL21C, MILR1, MMP1, MMP12, MRLN, MYORG, NAP1L3, NDP, NEUROD1, NGB, NKX6-1, NKX6-3, NLN, NLRP14, NMUR1, NR1H4,
NR5A1, NTN3, NUDT18, NUP98, NXPE1, OAS3, OPRM1, OR10G4, OR4D2, OR52A5, OR56B2, ORC6, OTP, PARVB, PCDHGA3, PCDHGB5, PEAR1, PERM1, PGC, PHKB, PLA2G12B, PLEK2, PODN, PON1, PPP1CB,
PPP1R27, PPP1R3G, PRDM12, PRPSAP1, PRR35, PRSS54, PTH1R, PTPRC, PTPRT, RAD51AP1, RARB, REDIC1, RRP1, RTN4RL1, SCG2, SCML4, SCRT1, SDK1, SEPTIN14, SHOX2, SLC10A5, SLC22A11, SLC25A5, SLC2A2, SLC30A9,
SLC7A11, SLC9A3, SOWAHA, SPATA31E1, SPATA46, SPDEF, SPDYE4, SPINT4, SSX3, STEAP4, STRN, SUN3, TAS2R13, TAS2R3, TBX1, TBX5, TBXT, TF, TIMMDC1, TMED1, TMED2, TMEM126A, TMEM192, TMEM210, TMEM270,
TMEM40, TMIGD1, TMPRSS15, TNS1, TRADD, TRERF1, TTC29, TTLL13, TUBA3D, TUBB8, TYRP1, ULBP1, UNC13C, UPF3A, UTS2, XKR3, ZC3H12D, ZNF121, ZNF560, ZNF790
